Gene set: PSG2
Species: Homo sapiens
Database: Harmonizome dataset LINCS L1000 CMAP CRISPR Knockout Consensus Signatures
Description: pregnancy specific beta-1-glycoprotein 2. The human pregnancy-specific glycoproteins (PSGs) are a family of proteins that are synthesized in large amounts by placental trophoblasts and released into the maternal circulation during pregnancy. Molecular cloning and analysis of several PSG genes has indicated that the PSGs form a subgroup of the carcinoembryonic antigen (CEA) gene family, which belongs to the immunoglobulin superfamily of genes. Members of the CEA family consist of a single N domain, with structural similarity to the immunoglobulin variable domains, followed by a variable number of immunoglobulin constant-like A and/or B domains. Most PSGs have an arg-gly-asp (RGD) motif, which has been shown to function as an adhesion recognition signal for several integrins, in the N-terminal domain (summary by Teglund et al., 1994 [PubMed 7851896]). For additional general information about the PSG gene family, see PSG1 (MIM 176390).[supplied by OMIM, Oct 2009] (NCBI Entrez Gene Database, 5670)
Link: https://ncbi.nlm.nih.gov/gene/5670
Set type: gene perturbation
Association: gene-gene associations by differential expression of gene A following perturbation of gene B
Measurement: gene expression by L1000 assay

Increased expression (249):
MAP7, S100P, IFI27, AZGP1, SLC38A1, LCN2, STAT3, SLC39A8, XIC, SGK1, RGCC, TPD52L1, ANXA3, SCGB2A1, ISG20, NFATC3, CDKN1A, HSPA2, BIK, CLIC5, CHAC1, G0S2, CEMIP, HTATIP2, PERP,
MSMB, SCGB1D2, ALDH1A3, GPRC5A, CEACAM6, MYB, CXCL8, HSPA1A, ABLIM1, ATF3, GNAI1, IL1R1, KLK6, PKP2, IER5, ECM1, CCN2, FABP4, KRT23, F2RL1, METRN, MVP, JAG1, CXCL1, ISG15,
YBX3, RHOB, APOD, CLEC2B, MYRF, SLCO4A1, GPR137B, INHBA, ALDH3A2, NAT1, ELANE, CIAO3, MLPH, COMP, NNMT, SIK1, CFB, TPPP3, SLC1A1, RND3, TPD52, ARHGAP29, S100A9, MYO1B, NEBL,
SYBU, TSPAN1, HSPB8, HMOX1, ANXA1, IFNGR1, JMJD1C, KLK10, DSP, HSPH1, MAP1LC3B, GJA1, KLK5, PDGFRA, RRAGD, FTH1, SST, TAP1, CST1, CHD7, GLUL, IRF9, SNAI2, S100A8, BRD4,
PALLD, OSBPL10, PDHX, EZR, SLC7A11, RABGGTB, FAM171A1, JUNB, PTP4A1, TARS1, LIMK2, SFRP4, SPAG1, UBE2Q1, S100A12, CERS2, KLHL24, KRT14, YPEL5, FXYD3, PAPSS1, CSRP2, SOX9, KRT19, BTG3,
ZKSCAN1, TNFAIP3, RRAGC, ADIRF, HECA, ARPP21, CNTN1, NIT1, PSD3, AGT, GPNMB, WLS, HS2ST1, HSPA9, CYB5R2, SCGB2A2, EXPH5, OSR2, IFI6, TPM4, ZNF195, UBE2L6, SLC12A2, STC2, FBXO2,
SOD2, TACC2, PAWR, GATA6, MSLN, ENPP4, ZNF423, ERBB4, RUNX1, SPRY2, IFIH1, ZDHHC13, PRG2, DCN, FMOD, POLR2D, EGFL6, ARPP19, H2BC9, MYC, FILIP1L, TMC5, ZNF165, PAX5, MID1,
MX1, MARCHF6, MCM2, CCDC6, RAB11FIP1, KPNA4, PRSS21, HSPA4L, H2BC5, MYO6, SLC38A2, ALDH3A1, AREG, TGFB2, CHST15, KLK8, CD9, EDN1, EHF, TBC1D8, GPM6B, FADS3, AGR2, HSPE1, GCNT3,
IL20RA, CYFIP2, ZFP36, PPP3CA, STK26, PPP1R15A, PMAIP1, CD52, H1-2, MAP3K5, CTBP2, MN1, TUFT1, HSD17B12, ARHGEF4, DDX3X, SAV1, IRF6, MICAL2, ACOT13, KLF5, TDO2, CCL2, PPFIA1, GBA1LP,
AKAP12, DNAJC6, RNF103, ADAM10, GADD45A, CTH, EREG, TIPARP, TNFRSF21, WIF1, EIF2AK3, TSC22D1, WDR47, ACKR3, WIPI1, CD40, KLK11, ABCC1, PHYH, DNAJC12, AEBP1, ABCG1, SAT1, BAALC

Decreased expression (250):
RPS4Y1, XPO7, SSBP2, PAN2, IGFBP5, WDR7, JCHAIN, COPS7A, TMT1A, FCGBP, NRN1, FBP1, CPVL, RGS5, DPYD, CDCA4, ENO2, NANOG, KDM5D, LSP1, SPARC, TADA2A, TNC, PLK1, A2M,
SLC25A37, DIRAS3, PRC1, SELENOW, PRDX2, LMO3, AKT3, SLC2A4RG, NES, FGL2, CHEK2, PTK2, LSM5, MDFIC, LIG1, PTTG1, SCD5, RPL36, GAPDH, CXCL14, ARL6IP1, SFRP1, LMNB1, LDOC1, TACC3,
PNMA8A, CXCL12, AP2S1, EIF1AY, ATP5MC2, DDX17, NUCKS1, FECH, CCNF, OAZ2, MAMLD1, ARHGEF6, NPY1R, HMBS, GIMAP5, OLFM1, THYN1, IKBKE, KIF4A, EIF4B, BEX3, CREBL2, FBL, KIF20A, DAPK1,
MS4A6A, PFKL, LARS1, PLBD1, FIS1, TMEM255A, ACTB, MGP, TFPI, UBL4A, RXRA, SUMO3, CD3E, RPS26, CLEC4A, RBPMS, CBX7, TRIB2, DEPP1, KCNJ16, MPP1, CHN2, BHLHE41, NELL2, RIN2,
SSR4, CCR2, RFC3, EPAS1, PHC1, TRMT5, EPS8, IGF2BP3, KRT1, DET1, TPI1, BIRC5, EPB42, SNUPN, SOX11, PLS3, RNF128, CAPNS1, POLR2E, IRF4, SELL, LSM2, CDH6, TENM1, ABCC3,
NCAPG2, CD302, CASP10, CD1D, FAM13A, GPR183, MAL, HMGN1, SNRPD2, SLC66A2, NR3C2, RGS1, PRPF4, TSPAN4, OPHN1, DHFR, CRYBG1, LY86, CDKN2C, TIMM22, SLC6A8, IMPA2, AP1S2, CCNI, MIA,
DCLK1, MXRA8, TENT5C, GGA1, FOXM1, L1TD1, CTSE, ADISSP, FGFR3, FCMR, ZNF512B, CLEC7A, NME4, SRM, MAB21L2, RBM3, PCYOX1L, AUH, CD33, REG1A, IL16, CDH2, EFEMP2, CDC20, OLFM4,
SALL2, GPRASP1, ASPM, PCGF2, RMI1, LRRC17, IL10RA, KIF18B, HMGB2, ABCG2, PKIA, H1-10, PHB2, PMEL, DNMT3B, NETO2, CCR7, RPL35, SLC4A1, SEPHS1, MST1, HMGN2, TAPBPL, CRIP2, ST3GAL5,
RNASEH2A, GTF2H2B, CHRM3, TYRP1, REG1B, LDB2, PKM, ZFHX4, STAB1, GIMAP6, DOCK10, GANAB, ALAD, SUV39H1, TXNL4A, JADE1, CENPF, PRDX4, SLC25A11, JAG2, S100B, IGSF6, CD86, PRIM1, NONO,
AKAP7, HELLS, AHSP, PRMT1, OXTR, TNS1, RPS17, NELL1, SLC37A4, DCT, NSD2, CTNNAL1, CCR5, SAMSN1, GINS1, CDH1, UQCR11, PDGFD, CRHBP, GATD3, GAP43, TBCD, ASF1B, ADCY1, ARHGAP19
